Pparγ Dcs Pathogenic Type-2 GSE100588 1
Mus musculus, Enrichr library RNAseq Automatic GEO Signatures Mouse

Study: GSE100588
Set type: genes differentially expressed between conditions of a GEO RNA-seq study

Up-regulated or higher (250):
Marcksl1, Rnft2, Stbd1, Src, Aff3, Map3k20, Agr3, Npr3, Tmie, Il21, Ism1, Ppp1r26, Tlr7, Id3, Apol7c, Slc38a4, Itgae, Fabp4, Cd80, Scn11a, Fer, Sell, Rybp, Anxa1, Unc80,
Myh11, Cubn, Aldh1a1, Fat2, Adcy8, Dapl1, Spin2c, Dennd5a, Mpp2, Trpa1, Tnip3, Svep1, Tbc1d16, Serpina3g, Mtcl3, She, Robo3, Gbp6, Dab1, Fut7, Gpr15, Gbp2, Wnt6, Myo16, Prdm8,
Nsg2, Nod2, Ndst3, Slc4a8, Zfp608, Papln, Apc2, Rassf3, Havcr2, Qser1, Tbc1d4, Aqp3, Creg2, Gcnt1, Tle4, Trpm6, Pthlh, Ttc21a, Ren1, Il9, Rprm, Tcf7, Kynu, Scn3a, Lrig1,
Dzip1, Procr, Zc3h12d, Mov10, RP23-145I16.3, St6gal1, Rgmb, Siah3, Ly6c1, Tnfsf8, Slpi, Tagap, Ldhd, Itsn1, Ptk2, Gpr179, Rapgef4, Kif1a, Pth, Map2, Il12rb2, P2ry1, Rnf149, Ror1, Ifi203,
Cd6, Alpk2, Pm20d1, Vegfc, Enpp2, Gpr55, Slit3, Rfk, Gabrb3, Mb21d2, Ifi204, Mapk13, Zmat3, Rxra, Gpr18, Ccl22, Cd7, Cd109, Selp, Atoh8, Gnb4, Tlr1, Gbp11, Armcx2, Ulbp1,
Gbp3, Cnksr1, Esm1, Btla, Tnfsf4, Eif4e3, Cdkn2a, Tle1, B4galt1, Csf1, Gbp5, Sox5, Zbp1, Samhd1, Cldn11, Dio2, Shc3, Jaml, Acaa1b, Vcan, Bzw2, Stac2, Ccr2, Ccn3, Olah,
Gpr183, Cdc42bpb, Gbp10, Themis2, Pou2af1, Sh2b3, Disc1, Plekha1, Kit, Aldh1a7, Rorc, Nicn1, Cd200, Foxf2, Htr1b, H1f10, Ndnf, Sbk1, Ifi211, Mcoln2, Msc, Sema4a, Irs2, Tnfrsf23, Nrp2,
Gm45140, Cyp39a1, Dll4, Wnt10a, Pax5, Myadm, Cdc20b, Enc1, Nhsl3, Pik3r3, Emp1, Rtn1, Slc17a6, Maged1, Cryba4, Bpnt1, Il17a, Cwh43, Antxr2, Foxb1, Psd3, Lrrk2, Gad2, Cdkn2b, Wdfy3,
Mndal, Cyp1a1, Lonrf3, Gcnt4, Pdlim5, Moxd1, TCTE3, Icos, Ust, Epha2, Tmem176a, Saxo2, Il6ra, Tcaf2, Fam81a, Cpe, Pgam1-ps2, Klhl42, Tlr4, Niban2, Ehd2, Tmem176b, Jag1, Il31, Lrrc3,
Tcaf1, Sprr2a2, Marcks, Ctss, Gja1, Rab31, Pcdh7, Akap6, Inka2, Wls, Ccr10, Il22, 4933407L21Rik, Lmna, Or2ag2b, Abcb1b, Gm8113, Prune2, Il17f, Myo3b, Plekhh3, Cntnap1, Dnal1, Ido1, Epn2

Down-regulated or lower (250):
Garem2, Arg1, Jdp2, Pdk4, Dpp4, Dhrs3, Tgfb3, Muc13, Heph, Fars2, Slc22a3, 1500009L16Rik, Il19, Aif1l, Fcgr3, Cnga1, Loxl2, Snx18, Tmem191, Stra6, Podnl1, Id2, Ccl9, Izumo1r, Gimap6,
Pdgfrb, Il9r, Gc, Nupr1, Cxcr4, Il1rl1, Vgll1, Slc6a19, Apcdd1, Hip1r, Slc30a2, Epcam, Fgl2, Spns2, H2-Q2, Cyp11a1, Syn2, Slc35d3, Lcn4, Col4a1, Tuba8, Adgra3, Islr2, Pim3, Cacna2d1,
Acoxl, Optn, Rab20, Ctsh, Gfi1, Dapk2, Ppp4r4, Adgrg7, Gpr141, Spp1, Krt18, Phlda1, Lgals3bp, Lamb3, Lypd6, Apln, Nipal1, Fcrl1, Tox2, Phospho1, Unc93b1, Hip1, Tacr1, Tgtp1, Rnf144a,
Gm15807, Dusp6, Angptl4, Igsf5, S1pr1, Tm6sf1, Papss2, Slc2a3, Adgre1, Dnase1l3, Pcyox1l, Gcm2, Ephx4, Tmem86a, Fhl2, Tbkbp1, Pecam1, Cavin3, H2-Q10, Pkp2, Gpr34, Nrgn, Dkk3, Acp7, P2ry12,
Xpnpep2, Rem2, Pgm5, Lilrb4b, Tgm2, Pik3ap1, Rnf130, Flywch2, Irf8, Cxcl3, Klrb1f, Gm7334, Hspa2, Prr5, Brdt, Tnfrsf9, Aldh3b2, Cdk15, Mgat4b, Nrn1, Cpa3, Tec, Sema6b, Grtp1, Asb2,
Itga4, Slc7a8, Ggt1, Col4a2, Gzmb, Ceacam16, Snx9, Oaf, Slc43a1, Basp1, Trat1, Arl4a, Chn2, Gem, Impa2, Fn1, Fbxo27, Gda, H2-Q7, Marchf10, Etv5, Tbx21, Ube2e3, Ube2d2b, Coxfa4l3,
Treml2, Adam19, Ghrh, Dgat1, Pparg, Camkk1, Laptm4b, H2ac10, Ifi27l2b, Fam78b, Otos, Hsd17b7, Ccl6, Tnnt1, Emilin2, Slc9a9, Fkbp11, Gimap7, Il5, Gpr83, Ifngr1, Smo, Prkag2, Epb41l1, Eml1,
Slc43a2, Sytl3, Atg9b, Hic1, Gm10145, Art2b, Stat4, Got1, Vil1, Gimap9, Cd96, S100a1, Penk, Tg, Ltbp3, Selenbp1, Srgn, Bspry, Ccnjl, BC035044, Nid2, Celf4, Lrp12, Tmem273, Plin2,
C3, Osgin1, Nebl, Hrc, Krt87, Lilrb4a, B4galnt4, Akr1c18, Cfap144, Scrt1, Islr, Cdh17, H2-Q6, Nrros, Kremen2, Klrg1, Shfl, Ppdpf, Ptpn14, P2rx7, Cd93, Gm8355, Lair1, Mctp1, H1f8,
Fhdc1, Cttn, Gpr65, Ffar2, Rasgrp2, Cd79b, Glul, H2-Q5, Wnt9a, Zbtb32, Parp16, Chst11, Bik, Hey1, Barx2, Pawr, Gm4294, Acsbg1, Trgc1, Itih5, Dynlt2a2, Sytl2, Ccdc33, Sult4a1, Sgce
